# Enhancer risk gwas functional loci, PMC4254432 (Table2)

Organism: Homo sapiens
Source: Enrichr library Table Mining of CRISPR Studies
Set type: hits from tables of published CRISPR screens

Genes (10):
MEIS1 TCF21 KITLG JAZF1 TOX3 NUDT1 TNFAIP3 IRX3 TCF7L2 BCL11A

Study: PMC4254432
